P2RY2
Homo sapiens, Harmonizome dataset LINCS L1000 CMAP CRISPR Knockout Consensus Signatures

purinergic receptor P2Y, G-protein coupled, 2. The product of this gene belongs to the family of P2 receptors, which is activated by extracellular nucleotides and subdivided into P2X ligand-gated ion channels and P2Y G-protein coupled receptors. This family has several receptor subtypes with different pharmacological selectivity, which overlaps in some cases, for various adenosine and uridine nucleotides. This receptor, found on many cell types, is activated by ATP and UTP and is reported to be overexpressed on some cancer cell types. It is involved in many cellular functions, such as proliferation, apoptosis and inflammation. Three transcript variants encoding the same protein have been identified for this gene. [provided by RefSeq, Mar 2013] (NCBI Entrez Gene Database, 5029)

Link: https://ncbi.nlm.nih.gov/gene/5029
Set type: gene perturbation
Association: gene-gene associations by differential expression of gene A following perturbation of gene B
Measurement: gene expression by L1000 assay

Increased expression (250):
CASP10, NVL, S100A8, LGALS2, CD48, ADD3, VTCN1, TMEM14B, FGL2, EVI2A, BPHL, PCSK1N, SCGB2A1, EPCAM, SLC25A15, CD300A, LST1, WFDC2, CNPY3, CEP15, ESR1, SLC5A6, PPP3CB, RGS10, LXN,
PRR7, ACAT2, LGALS13, CEMIP, IKZF1, ITGAE, CCR2, PCK1, SPON1, KCTD12, FBXO28, S100A9, SELENOW, GSTO1, PDGFRL, SCGB1D2, TBC1D9, SDHAF3, GBA3, SDC1, TMEM106C, PBK, SLAMF7, NRGN, ZNF467,
TIMM9, ABCG2, EAPP, NQO2, PECR, ITGA4, HLA-DOB, OAT, PRG2, COMMD8, GALNT3, CSTA, GLO1, TRIM13, DEGS1, PHTF2, HMGB2, CRLF1, MYCL, CPVL, ANKRD46, LTF, CCNB1IP1, DLGAP5, ITM2C,
BBOX1, PLA2G4A, HMGN4, PON3, PEG3, BIN2, DYNLT1, PSRC1, CASP1, MRS2, CLCA1, FAM234B, COPS4, LPAR6, CYP1B1, RPS5, SPA17, CRELD2, FCN1, CRYL1, SNHG32, CLDN3, EEF1E1, GMNN, CHMP6,
PDK1, CMAHP, KRCC1, TEX30, ARL3, SIRT5, PPP2R3C, GZMA, CCNE2, PRPS1, CEP57, POLB, NQO1, CCL5, INSIG1, RMND1, ASRGL1, GCA, ABHD10, PTP4A1, HTRA1, LYRM4, CD2, SYNE3, PRKACB,
KLRB1, RNH1, PLEKHF2, HMGN2, MLF1, CD1E, RCN2, CETN2, IL18RAP, MAP2K6, ZNF331, ELOVL6, SHTN1, BIRC5, PPBP, HMGCR, THAP12, BCL11A, SMYD2, COX7A2L, CCNA2, ATXN10, CAND1, PSMD10, ADGRG6,
FGGY, PRKCQ, ZFAND1, HDAC9, MXRA8, CRABP1, P4HA1, TMEM231, GEMIN2, ARNT2, C1orf54, MAD2L1, RUVBL1, GTPBP8, PLK1, SUMO3, FZD6, ANKS1B, SLC25A14, SLC39A8, ACSM3, LCN2, KLHDC3, AP1M2, VDAC3,
PIPOX, GUCY1B1, CCNB2, VCAM1, PSME1, PLPBP, LSM2, DMBT1, PARK7, PRDX3, FASN, SNRPG, DEFA4, ADI1, ACTL6A, GCH1, RASGRP1, APOBEC3B, PDE9A, TPM4, NOL11, CDC42, RNF5, ENPP1, FRZB,
GNAQ, DLEU1, ATP5PB, RPA2, SIVA1, EFHD1, SCN3A, CDKN1B, CXCL12, MGAM, ESD, PRCP, CLEC10A, SNX10, DYRK4, SIDT1, TARBP1, CD1D, COMMD10, SPART, LYRM1, CTSK, APLP1, TRPV2, NFE2L2,
CDCA4, GSTM3, NINJ2, H2AZ2, ITGB7, NIT2, PARP8, BAMBI, SCGB2A2, RPP40, GPR65, ORC4, RBM3, TMEM168, MUC2, TRMT5, LGMN, DNAJC12, SKP1, HSBP1, PJA2, DPH5, CRABP2, STEAP1, MORF4L1

Decreased expression (249):
MGLL SPINK1 SIRT3 MET NEAT1 MAGEA3 GNAS GSTP1 SERPINB5 CEACAM5 ZNF589 TGM2 EGR1 AREG ID1 TFF3 HSPA1A TM4SF1 ABCC3 ECM1 TCN1 C1QB LAMB3 VWF EIF5B
MYBPC1 AKR1B10 PMEPA1 IRS2 MAGEA12 POLDIP2 ZMAT3 GBP2 H1-0 MAF COQ8A SPOCK1 KLF6 ALDH1A3 SOX4 MAP4K4 MKNK2 ACSL1 DOCK9 TNNC1 FGG SORBS1 C1QA ACTC1 CUX1
NRCAM EGR2 SYNM ASPH PCDH9 LRIG1 PFKFB3 SPRR3 CXCR4 TPP1 PPL RFTN1 KIF2C IFI44L APOD SFRP1 CTSA PDGFC GOLGA8A MX1 ZEB2 FOXF1 FADS3 DKK1 CRK
TRIB3 UBAP2 AZGP1 PDZD2 CAV2 TIMP1 TSC22D2 GOLM1 FOXO1 HMGCS2 ATP9A GABRE ZBTB16 TCF4 C1R IGFBP5 BRD4 RHOBTB3 CHGB THBS4 CD81 GAREM1 TUBA4A KANK1 ZKSCAN1
OAS1 MCL1 GRIA2 SRPX PTN ANO1 UBA1 PSCA NES SMAD3 OSBPL2 SYT1 PPARG NCOA6 GSN PKD1P1 LGALS3BP TPBG EMP1 MID1IP1 NPIPA1 CRYBG1 BST2 BIK PHLDA1
RABEP2 LAMP1 KLF5 DHRS7 CEACAM6 KLHL41 NTRK2 USP7 PLCB4 BTG1 CRYAB DKK3 SLIT2 PTPRM RGS13 PHACTR2 RRBP1 FAM50A AKAP8L PRDX1 ABLIM3 LOXL1 STC2 MTCL1 MMP2
ZNF185 ZNF91 NCOR2 SYT17 PIGG COL6A1 ATP1A2 ABCG1 ABCC1 TIMM13 HPGD ACADVL S100A2 SOBP SLC7A1 GRK5 EREG STX16 FAM110B CHD7 ASAP1 GADD45A KRT14 SMARCC2 ADIRF
F13A1 RHCG TAOK3 FOSL1 ZNF281 BCL6 DNAJB2 SETD5 CEBPB NDUFV1 AGT ZMYND8 FXYD5 TGFB1I1 SPRR2B SCNN1A SLC12A2 MAGED1 PLAAT3 HMOX1 KRT18 ATP6AP1 AMOTL2 TMPRSS11E CDH5
LEF1 TRAF5 CCND1 KLF7 RELB DST MAEA LAMC2 LTBP2 DSG3 PLPP2 TBX3 CD151 CD163 SERPING1 INPP4B IRAK1 IGF1R DUSP4 HSPB1 TNS3 C1S IGFBP6 HECA SPATS2L
ABAT ADGRL2 ANKRD11 MNT GNA11 ABCA1 KRT6A ACTN4 HMBOX1 MAGEA1 DPYSL3 PDE8B PLAGL1 TBL1X A2M TRIO SFN LYPD3 CPSF6 POU2AF1 CKM FHL2 CPD COL14A1
